# dactinomycin homo sapiens gpl7172 gse12459 chdir (part 1 of 2)

Organism: Homo sapiens
Source: Enrichr library Drug Perturbations from GEO 2014
Set type: genes differentially expressed after treatment with a drug or compound
Resource: http://www.ncbi.nlm.nih.gov/geo/

Up-regulated or higher (4095):
ZFP160, ARL4A, NR1I3, 6130401L20RIK, ZCCHC2, FOXI2, GATA3, FAU, SRSF9, TTC21A, PRKG2, OS10G0548200, STX6, NELFB, HELZ, CNST, DEFA-RS12, OS02G0274700, CRNKL1, PEX5, A330032B11RIK, KEAP1, CANX, ARHGAP18, 4930473D10RIK,
CTNNA2, AW557046, ABHD2, SNX17, ECE2, UTP4, COL2A1, BNA4, ELP1, IL12RB1, CYP1A2, POLDIP3, KISS1R, AN7432.2, H3C6, CFAP410, DYNLL2, FLNC, DVL1, MEF2C, CG2519, ASPS, GUCY1B2, DUSP1, OS10G0190500,
OS04G0631600, OGN, KDELR2, CFL2, D930015E06RIK, CLASP1, PI4KB, DDX41, MEN1, OS01G0911700, LP_0945, PPCS, OLFR508, OS04G0363700, PGLS, CARTPT, 4933406P04RIK, CGREF1, TOMM70, SF3B3, RCN3, ADAMTS5, MRPS14, LOC91450, TRIM6-TRIM34,
ARSJ, 0610025J13RIK, EPHB3, CYB5R1, POPDC1, MNT, CDC25B, CFL1, SLR1494, S100A9, PSG6, BIK, PRSS37, VMN1R32, DCLK1, FOXK1, SHMT2, NEFL, CCDC124, NPM3, OS09G0103200, SELA, MBD1, GRK2, D3UCLA1,
BCAT1, UBE3D, ZBBX, OS10G0365300, CAP2, SLC51A, 2610205E22RIK, C1QTNF5, CALM2, JUND, MED13, KRT27, FAM151B, SGCE, SETBP1, MANF, HPRT1, A230087F16RIK, PFKFB1, TSACC, HOXB7, 2510049I19RIK, CTTNBP2, A130014H13RIK, LP_3516,
LIPT1, LPCAT3, CCL27, DLX3, CLDN7, SFR1, LAPTM5, MAP3K14, GJE1, PCDH7, MAZ, LOC116412, FZR1, DOCK9, SLIRP, 1700063I17RIK, ARHGAP15, VMN1R41, WWTR1, CD164, RYBP, PDLIM3, CAST, ANXA7, ALKBH3,
KLF15, CEP44, DVL3, GM20285, LUC7L3, IGHV6-6, RASGRP1, CBX3, TMEM81, C5orf47, CD81, LEFTY1, ASB4, PLA2G6, CPTP, CHRNA5, AAMDC, 7630403G23RIK, PBDC1, IL22RA1, TEAD1, OS06G0192500, CG1789, DEPTOR, CSF2,
EPN1, SPICE1, CA5BP1, UBE2Q1, RERE, D10ERTD43E, USP18, NOSTRIN, LOC380804, LCN12, UGP2, LPXB, HEATR6, LMO2, 1810019J16RIK, MID1IP1, CTSC, RAB21, CG11526, DTNB, SALL1, MAPDA, PLAA, PGA3, CSF2RA,
4831426I19RIK, MIOS, ERGIC1, NAA35, DUSP5, UBA6, KLF6, AN3648.2, RAB2A, BCL3, CD180, KDM4C, GCK, CNGB3, 1700122O11RIK, U2SURP, RIPK1, TBC1D8, LOC144438, CTRL, OS07G0567400, DUOXA1, NELFE, POU6F1, LOX,
SLITRK6, RPAIN, CCNI, KANSL2, DIS3, ZFP101, 4930445N08RIK, MAP2K7, KYAT3, LIG3, TNFRSF25, IGK-V21, INS2, EOMES, RABIF, EIF2S3, SLC39A14, SRP68, SUPT7L, PAM, GRB7, TMC7, TRIM34A, HAGHL, CHCHD3,
EIF2AK2, SNORD13P1, LP_0433, DEFB122, STAT5B, LOC283345, VPS26B, CG5381, PRG4, AKAP4, ATP13A4, RPSI, BTK, NRF1, HEXD, OS01G0278100, LOC100133091, LGTN, MMP12, GRK4, CALML5, CCDC71, 5830417I10RIK, 1700071M16RIK, YBED,
BRD8, PLAAT1, 4930562D21RIK, SCPEP1, SERINC3, RASSF8, ANGPTL7, SLC22A23, F9, OLR508, TBC1D8B, MACROH2A2, RBM20, 2310003L22RIK, C230093N12RIK, IL13RA1, EG664868, OR10H1, CCDC102B, EGL, DENND10, SRSF1, FCRLB, MRPL3, CCDC89,
STAC3, OLFR736, TRIM32, MIPP1, TK2, FIGNL1, TPTE2, EIF2S2, WDR27, TSPYL1, SLC16A2, 1810026J23RIK, TIMM8B, CARD14, ANKRD17, FNTA, AKAP3, CACYBP, LOC728408, EIF2B1, ZC3H6, 1700112N08RIK, SPEF2, KLK9, FAM81A,
RT1-M4, IL4R, NDST4, MRRF, CHI3L3, PNPLA6, EPM2AIP1, EVI5L, DSG1A, LDHAL6B, GBP2, ENY2, INSIG1, LOC627912, SMAD4, PRR13, REEP3, ATG4B, GRM6, UBE2C, HSP110, ANKH, ARHGAP17, DUSP12, OS07G0285700,
YHHW, STAT3, C79296, LORICRIN, MEIS1, 0610037L13RIK, HDAC4, MYOT, 1810055G02RIK, MYO1C, CDK10, FMO5, OS10G0580300, EIF4E, KRAS, FCAMR, OS05G0391600, OS06G0600700, BHLHE40, STIM1, H2BC3, OS04G0517100, UTRN, NR2C2, CXXC5,
SNAPC5, HIGD2A, ACTR8, B3GALT1, EIF1, PIK3C3, OS05G0102800, GLYCAM1, MRPL42, LRRC14, 1700080C20RIK, 2810416A17RIK, APRG1, OS01G0290000, SAMD14, PRKACB, M, NOTCH4, ST6GALNAC3, OS02G0644700, EDNRA, ADGRB3, IL13RA2, UIMC1, MRPS26,
KIF20B, SERP1, SLC12A7, RAB32, SCN5A, SLC7A15, TIRAP, OS06G0641500, MYBL2, C3orf18, NDUFB1, GM833, PIK3R5, SYPL2, IGF1, FNDC7, PTPN18, 4930422G04RIK, ERBB4, MAF1, ITGB6, DNASE2B, EIF4G2, LOC220906, SPOCK2,
CLIC5, CENPL, NEK2, CLCN7, LSM14A, STAU1, DNMT1, CATSPERT, SPEG, LIPI, CFAP97, PDE6A, OS05G0357800, RPL12, RUNX1-IT1, PILRA, VAV3, RORA, OS03G0264400, ADRA1A, TPPP3, LCE3C, ACACA, FICD, OS01G0151200,
S100B, DYRK1A, 2010109A12RIK, NRFA, PPP1R3D, ATP11C, LOC541469, 8430427H17RIK, WDR35, PHC1, DCP1A, KBTBD11, FDFT1, EEF1AKMT1, POLL, HLA-DOA, CKS1B, HEMK1, CLDN18, SAT1, EIF4A2, OS09G0372100, CFAP20DC, PPTC7, USP47,
1110032A03RIK, ETS1, MRPL17, H2-AB1, FOXE3, AIDA, MAGEA3, A530054K11RIK, COX10, PRRC2C, PRPH2, GPN3, RASIP1, ARFGEF2, DIAPH3, GP1BA, CG17119, 4833432E10RIK, TMEM236, PPDA, RPL28, SORBS3, S100A7A, FLJ32063, PRND,
METAP2, VILL, PROK2, MRTFA, RPL41, EXO5, GSTO1, OPTN, SERPINB1, USP16, CDKL5, MMP2, BRD2, HMMR, ACTN3, TTYH2, ARPC1A, TAAR5, SLC25A11, SPTBN1, BCLAF1, STYK1, MGAT3, LYPD1, USP32,
CLCF1, MSANTD4, MAPK1, YBFN, NUDT21, MBP, MYNN, STY4902, D8ERTD294E, NOB1, SOX9, MLEP2, SPIRE1_PREDICTED, CD200R1, KCNN4, IGK-V23, OS06G0671900, GRIPAP1, 1110018F16RIK, GOT1, KLHL12, TAOK1, FKBP1A, KRCC1, OS06G0168000,
LNX1, BCL7B, OAF, TET1, PSMB8, SPPL2B, ADAMTSL3, EMX2OS, ZNF7, RDH14, YWHAQ, RGD1307041_PREDICTED, D9ERTD815E, GPR162, SDC1, PPP1R2, CTSA, TYRP1, CG4069, H1-3, SSX2, 2810021B07RIK, ZNF425, RPS16, SRSF12,
PPP3R2, ABI2, CYP2G1P, MOCOS, OLR635, HDAC6, HDGFL3, HDLBP, BDKRB2, HIF1A-AS2, KIR3DL1, RABEP1, BRCA1, MRPS31, RPS18, P2RX4, TRPM2, DDX18, ARHGEF5, ABCC6, RIMBP3, GNPTAB, SLR1908, KCNIP3, PLXNA3,
1810058N15RIK, A730094L24RIK, GAS6, TTLL11, ERGIC2, RBM6, FAR2, BPIFB2, FSD1, PPA1, C78515, CD2AP, B430119L13RIK, SFRP4, RGD1310180, DSTYK, OS07G0479300, TIGD5, LMF1, PRPF38A, 2310005N01RIK, FMR1, SEC31A, NRXN1, OS03G0702100,
NAP1L1, HSD17B2, ARCN1, 9430021M05RIK, RMND5A, DCTD, NHEJ1, IKBKG, SMG8, VKORC1L1, IGSF8, AFDN, HMGA1, F13A1, GUK1, CENPA, TMEM37, PLNP, MED27, VMN1R148, FCRL1, PSORS1C1, ARRDC4, TPBPB, 5730601F06RIK,
EVI5, PIGK, BAG6, MTSS1, YPEA, CCL18, CATSPER2, 2210408F21RIK, IMPA2, AMIGO1, NEB, NSUN6, H4C11, MZT2A, LOC665506, 4833423E24RIK, YML002W, 2610028A01RIK, 4930451E06RIK, IHH, FBXO2, BTG2, KDM6B, SMG7, ADGRV1,
GUCA2B, AU018587, SLC1A4, VAMP1, PTS20A, SQSTM1, CTSL, C1orf226, EIF4H, FBXW7, EG193574, LOC89944, EIF3IP1, SLC39A6, NDUFS2, ERMARD, TDRD9, THIE, BDH1, RHBDL3, HYAL2, WDR41, VPS11, SATB1, KIF22,
GCSH, HOXD1, NOD1, RFC3, ATF4, UBR1, C030005K06RIK, 4930455B14RIK, TAF13, METF, C1orf216, LPCAT4, KCNN1, SERPINC1, NAV1, CADM1, LOC378467, SLC47A1, ZNF829, CEND1, IPO7, FST, PJA2, NIFK, MACF1,
AROA, MPL, FANCE, CYOA, A530076I17RIK, RAD51C, SHC4, GFOD1, TRKH, KDR, PLCH2, 4930519P11RIK, P2RX7, FLOT2, PMS1, CG10035, D10JHU81E, OS06G0704900, SYNCRIP, RPS21, MYO1E, HINT3, SKP1, OS09G0337300, CTHRC1,
4931431F19RIK, ICAM1, OS04G0613700, MESP2, SBF1, WNK2, SIT1, CG13841, NPTX2, DAZAP1, ANXA2P3, CSN1S1, GET4, TRIM13, RNF11, TMEM59L, SUSD3, IFNG, FGD4, 1700048P04RIK, MCM4, GNPDA2, POU5F1P3, ITGB4, CLN3,
PLSCR4, BABAM2, AMVSRGP1, MIS12, OGFOD2, CYP4A11, PRRG1, LAMB1, GLIS3, PPP1R17, RIPPLY3, FBXO48, UBE2M, LPCAT1, KPNA4, INPP4B, LIMD1, ZNHIT3, PSMD8, MFSD6, CXCL16, OS10G0471700, CMOMVGP2, TCEANC, 2310007L24RIK,
SRP9, AKAP11, RARA, CG2871, OR1C1, LP_0688, CDIP1, RNF113A2, OGFRL1, PAQR5, USP38, IKBKE, ASAP1, GREM2, FRYL, F8A1, PCYOX1, GRAMD4, BRDT, EIF2B4, MOV10, URA10, ZNF266, D16H22S680E, FARSA,
LEF1, PPEF2, PCYT2, CLPTM1L, GOLGA5, CCR7, SSX4, DLST, IGF2BP1, CAMTA1, MED29, FAM174A, YAJB, ZFP715, UFD1, HBA-A2, OS03G0825800, CG8735, PRC1, MC4R, KIF16B, RTN2, RBM26, CD70, 1700012G19RIK,
RYK, KRTAP19-4, OLFR60, RBMS2, PELI2, STARD10, 4632411B12RIK, ANK3, ABL1, 1700106J16RIK, PPP2R2D, MINDY4, TENT4B, KLHL3, ITIH2, 4121402D02RIK, D13ERTD776E, GJC2, RSF1, ALDH3A2, LZTFL1, DHX40, CUTA, BAX, TBC1D9,
3110043A19RIK, RPAP3, OTTMUSG00000015181, PMTVS1GP1, SCFD1, ZNF331, FARP1, AN5210.2, LRRFIP1, FBL, APLP2, SULT4A1, TLR8, EQTN, 2700054A10RIK, RAB40AL, GOSR1, MB21D2, 5830432E09RIK, 4921519G19RIK, LYRM1, DNAJC1, ASAP2, D130009B15RIK, NEU1,
ATE1, AA536658, CYP2B10, C920021A13, RGD1311456_PREDICTED, 2410127E18RIK, OS10G0534600, WBP11, RAPGEF6, ARHGEF3, CNIH3, RASA3, NMUR2, RNF38, PEX1, SLC26A3, MYCBP, CTLA4, LOC646708, KLHL2, OS01G0352100, RTN3, MRPL11, OS11G0205500, PEPMVGP4,
GTF2A2, LAMA2_PREDICTED, LOC152719, PBX4, WNT6, SRRD, TH, AHSG, PPIG, PRDX3, TDRD3, LZTS2, STT3B, VASH1, OS12G0582900, HSP90AB1, RIOX2, ZC3H7B, KMT5B, SNRPC, ARID3A, F11R, ALDH7A1, YAGU, PFA3,
AN8275.2, BIRC5, RAD21, DMPK, AN2946.2, NPY, CCDC34, CENPE, LCE1F, MIRG, ADTRP, MCM5, COX7C, BANP, TSNAX, LOC498414, FGF18, HBP1, CMSS1, LOC158402, OLFR1234, RPL23AP7, ACOT8, MYOCD, RPS3A,
MEP1B, GPR22, UNQ1887, VPS16, EMC7, ACP2, SSTY2, SLC22A5, LGALS6, DFNA5H, FABP6, LOC362414, BACH1, CCR5, 4930408K08RIK, KCNC3, BMAL2, BRWD1, OBP57E, CAH, CPNE2, TFAP2B, ADCY5, API5_PREDICTED, SLC1A1,
CG1583, LOC498525, SPTBN4, SETD3, ACADS, NAGS, OS03G0822100, YIAY, CSRP3, DLG1, YIHG, RNF149, PACS2, GM19277, RUFY2, POLYPROTEIN, ATP5PD, NUP88, SEMA4G, EXOSC3, DOCK7, LP_0781, GGCX, MYO15A, JAG2,
XRN1, ADRB3, LOC643358, COL11A1, CYB5R3, DLL4, CYMMVGP5, OS04G0150300, DMKN, OS02G0141500, STY1359, GDPD5, EXOC7, TCOF1, A930015D03RIK, SYMPK, DMRTC1A, MYOZ3, PUTA, YARS2, SEC23A, CCDC88A, BCL6, TENM3, LP_1585,
SMG5, ZNF536, METTL9, DDHD1, ATXN1, ZNF510, CYS1, AN3619.2, DCTN1, OS03G0316200, OS04G0479300, SYK, 0610006I08RIK, 1700019N19RIK, RPGRIP1, AMOTL1, IFT122, BNIP3, C1QTNF3, PPP1R16B, RUVBL2, LRRC1, TRGV9, SRI, FZD7,
OS01G0137550, SCARB2, IGFBP4, OS05G0230900, D2ERTD616E, SF3B4, NDST1, PIGU, SMURF2_PREDICTED, TEX101, CTNNA3, NKD1, NOL10, SHF, GOLM1, HSPB1, SLC16A5, SCAMP5, SLC20A2, NMU, DGCR8, AUTS2, OS12G0516900, LRCH2, SIX3,
CCDC14, SSXB2, FAT4, DXO, FBXO32, CHCHD2, 2810025M15RIK, CG13442, CHD1L, LOC203411, OS05G0571200, SLC7A11, OS10G0347000, LP_1934, LINC00623, ARRDC1, KLRB1A, STAG3, SPINT2, PAXIP1, PARP1, IGFLR1, PURA, IGHD, TNFSF10,
TTYH1, SLL1053, RASGRP2, RMND5B, TMEM198, KLHL29, HBS1L, TOE1, CCPA, EFR3A, DNAJB6, AHCTF1, CG11509, FAIM2, FSCN3, P4HA1, GNB3, YME2, LACTB, MADD, CASP2, H4C2, SUMO1, HCFC2, UTS2R,
MUC4, OGFOD1, NKX2-5, RECK, PSMD14, CLEC5A, LGALS3BP, OS06G0554800, SOX3, GM2042, OLR742, ITGB8, MAGI2, ADSS1, LYN, ARHGAP45, COQ3, TMEM121, SRSF2, UTF1, OS04G0584900, LGALS4, MAGIX, AZIN1, DCLRE1A,
PAPOLB, XYLT2, NPR3, CCNE1, MRPL28, CLNS1A, 2810013P06RIK, SSC4D, NUDT14, PECAM1, PNLIPRP1, LRCH3, RIT2, PCDH10, EPB4.1L5, GHR, 1700034O15RIK, SERPINB6, ATP5MC2, PHF1, RPS6KA5, ZNF692, CADM3, DNAJC16, OS03G0594700,
NPY4R, HEXB, PLXNB2, FUBP1, ZNF148, OS09G0446800, NUCKS1, G0S2, 1600029D21RIK, LP_3521, CDH17, OS07G0668100, MTRR, 2310079G19RIK, BEX1, PRPF31, MUSTN1, EP400, FBN1, OS03G0587100, D030051N19RIK, MOCS1, FOXA1, C11orf58, OS09G0237600,
LOC100912169, ABHD8, PAPPA2, UXT, TAOK2, GPR68, STK38, DIPK2B, THRB, OS04G0528200, 0610010K14RIK, FSTL1, 5830407P18RIK, CSGALNACT2, PIP4P1, HNRNPD, DFFB, MRPL15, ATP6V0C, RBM18, NFKBIZ, RBMS1, ITGA9, LP_2528, NCAPD2,
C1orf54, KANSL3, OS01G0167800, TTC13, PPP1R14B, OLFR1250, RRP7A, TRIM28, PSMC3IP, NDUFA1, 3110001D03RIK, ZBTB1, 1700112E06RIK, KANSL1, BTBD10, PARD6G, GLRX3, DPEP3, VPS45, NPPB, NPC2, CBX8, ADAM19, SMAD3, LOC646588,
TMEM192, SAP18, SLC26A5, PLK3, MYC, SERTAD2, PROS1, CHMP2A, SLC25A51, KIF3C, ATAD2B, OS04G0357300, OS01G0653800, AN8009.2, BTBD9, NDUFB3, PPT1, COL4A2, DST, GRAMD2B, GLIPR1L2, TNFRSF14, SHC3, CG10073, PPP1R11,
CHL1, FUS, RUNX3, HCFC1, MAT2A, HCRT, USP5, TNFRSF21, CAPN8, HUTG, ZBTB39, FHIP1B, CYB5B, CD48, AKNA, OS04G0391900, GPM6A, ST3GAL2, CFAP276, 4930412F15RIK, MAP3K1, C130006E23, SLC1A3, OLFM3, BBS9,
HJV, 3110056O03RIK, FANCG, CHID1, DNTT, BIRC6, GTF2E1, UGDH, PTPN4, IKBKB, SIP4, LP_1283, ACE, 2210023G05RIK, THRV, SOCS6, CORO2A, SELE, EIF3H, OS10G0345200, EFF, INPP5B, NCK2, ACAA1A, ANKRD6,
PCYOX1L, ADAM11, SDF4, RNF8, CAR14, SPMAP2, RSB66, DNAJA3, TIMP4, NAA38, PGAM1, NUP107, SLC9A2, COL24A1, 1700061I17RIK, HEYL, UCMA, E030046B03RIK, CD53, TAL1, LPAR2, ADAMTSL2, OS03G0262400, RALYL, OLFR890,
HIC1, NUTF2, PEG12, CGGBP1, BCAR3, USP4, FCER1A, ZDHHC2, GGT7, OS08G0436800, GLT6D1, ZFAND4, PTPRJ, TCIRG1, MRPS24, ENOX1, RRP1, VDR, ANKIB1, ARHGDIG, BCL2L11, GNG7, PURQ, LOC100289509, NGP,
UHRF1, ICE2, CEL, 5830415B17RIK, OS05G0467700, GAA, NDUFB7, GLRA1, 4921520G13RIK, DLEU2, PLA2G1B, ZFP57, ERF_PREDICTED, CGNL1, FADS1, DTNBP1, EFEB, LPAR6, CDK11B, MRPL57, QUEF, IFT172, MTFR1L, E130201H02RIK, TMEM163,
MRPS25, MBD3L1, POPDC2, MGLL, 1700055N04RIK, KATNAL1, ALG5, MS4A15, GTF2I, WWC3, BFAR, OS12G0605900, E2F7, ADAMTS3, CHAF1B, UPK1B, OTUD7B, OS08G0535400, TPR, CALM3, APOE, CG7861, SMARCAL1, OLFR555, EHMT1_PREDICTED,
SAC3D1, B4GALT3, MKRN2, SLC35D2, FAM3D, SAMHD1, RAB11FIP4, ASPHD1, ZBTB24, BC003885, OXR1, TMEM126B, AASDHPPT, UBXN4, OS04G0615000, MSANTD2, OS08G0463100, CG3224, LRPAP1, GSDMA2, TDO2, ZDHHC5, CG5867, TAF12, HSFY1,
NDUFV3, ITPK1, QRSL1, MEPE, CD74, ADAM8, USP40, RPL14, YIG1, ARPP19, DRC2, HES2, ZFP553, FKBP3, COL27A1, RBM12B, BAIAP2, OLR59, 2600011E07RIK, STK16, SH3TC2, SNRNP25, TNS3, LOC224503, POLR2B,
FBXL14, RCBTB2, BUL2, MEF2B, D6ERTD15E, FAM3C, CPD, CCNG1, OS02G0571100, CDC42EP1, SNRNP35, MTNR1B, EPHA1, ANPEP, SLC11A2, STIP1, RGD1561137, H4C1, AW742864, POLD2, FZD5, AU017455, SCG2, RRAGD, MTDH,
DNAJC24, UVRD, ATP7A, DNAJC6, CHKB, UNG, GGT6, SNX27, 1700018A04RIK, TOMM34, USP12, BMP3, VAX2, NFU1, TNFRSF1A, FCNA, TNS1, LAMA4, OS09G0431100, HLA-B, SOX14, LRRN4CL, COG1, CCDC51, PNPO,
LP_0060, ZC3H12A, WDR13, SIK2, GMFB, PHLDB2, OLFR706, PRKAG1, DKK3, CA5A, CIRBP, EPYC, PPIC, ENTR1, SLC17A1, TEAD3, CDH1, BC003331, NXNL2, SSR3341, BARX1, ACSS1, CCR1L1, ARAT1, MEPA,
RAB28, HCRTR1, MTCH1, ZC3H14, PDX1, SORD, BSCL2, GTF3C3, LAMP2, LOC100043120, OS01G0361500, NUDT6, HECW2, OS02G0189300, IGFBP7, LOC100653086, TMEFF2, OS10G0415800, HSPB8, ADH7, 4933404M19RIK, RBP3, THVGP1, RAET1E, OLFR430,
FBXO3, SCRN3, CEP41, YEHZ, LMAN2L, ATP5F1A, FRR, PRDM5, ELMO1, ZXDC, PMS2P4, PLPP3, ADGRL3, RGS17, FBXL9P, POM121L9P, ELOVL1, DDX39B, GALT, NEDD8, THBS4, 1810015A11RIK, RYR1, 1700097M23RIK, RWDD2A,
TRIO, YSY6, TBL1Y, TMEM115, COPG2, CD34, FAS, DRG1, CHMP7, OS12G0220800, PDE6G, NUDT12, OS07G0608800, TENM4, OLFR509, SLC71A1, CHRNA2, SPRB, DNMBP, SESN2, CASP9, IRX4, FNDC3B, GLP1R, NOLC1,
CDC27, BC052040, 2010015P12RIK, COG6, FYTTD1, CG31287, SLC46A2, CLK2, D12ERTD647E, BTNL10P, CPEB2, STT3A, ETNK1, C8orf33, GSG1L, PPP1R9B, FLJ90757, MRPL1, TCTA, PLEKHA1, GDNF, ARMC7, OS01G0944200, MCC, DBT,
OS07G0668200, HPS4, UBR4, FTH1, TOB2, OS01G0559600, FGF2, SP1, TMC6, PNKD, ANKS6, ULK2, PALMD, OS04G0103900, RORC, SUPV3L1, ICA1L, SIGMAR1, CEACAM11, OLR1375, FRMD3, SMC5, SYN1, CG11915, CDK13,
CD36, BUD23, ITGAX, LRRC4B, FBXL17, BAZ2A, YKFJ, DPY19L1, CTBP1-DT, KCNH5, MORC3, MYO1B, TMPRSS7, UBE3B, AY026312, LY75, PORCN, UFSP2, ELMOD2, POU3F1, ITGA5, EGFEM1P, STC1, SLC25A19, FLJ45055,
2810482I07RIK, CG12505, TSPAN3, GORASP1, CHPF2, FHL1, C330006P03RIK, CTCF, TMEM63C, TBX1, ATOX1, FGFR4, TINCR, NIPBL, IDGF3, TFR2, MTO1, PRDX1, ZFX, POC1B, OLFR101, SOCS5, GM19852, USP24, ADGRL2,
EHHADH, AOX4, NME6, CATSPERB, MSN4, SLC9A7, NOVA1, LTV1, TPM4, SLR1116, RSRC2, GPATCH8, LOC501052, RPLL, TMEM41B, RUFY3, CG32652, BPTF, TEX15, SHROOM2, PABPC1, IQCF4P, CLN6, MTERF3, PDIA5,
CDK5R1, LP_2534, TNF, SCYL2, BC037393, TBL1X, DAPL1, RIIAD1, CALB2, PLXNB1, NPAS2, ZSCAN31, TMEM171, SRSF6, OS05G0516900, OS02G0224400, AFTPH, SLC15A4, LOC440345, PYGO2, PAX5, PER1, EBF2, RBM33, SIGLEC12,
CD40, SLC25A13, SLR2117, OSTC, FBXO38, CPM, SLC50A1, NACC2, EIF3E, AU043415, CDK1, GSTT1, GART, SLCO3A1, CCDC12, NEK8, ZC3HAV1L, OS01G0761400, HYP2, PLA2G2E, CCL24, UGT2A1, 5830415F09RIK, ZBTB18, CA3,
2900027M19RIK, CG15251, TWF1, 6430514L14RIK, AGBL3, ZBTB48, SLC3A2, FAM170B, NFATC1, PTK2B, LOC100130078, SOAT1, NDUFV1, FMR1NB, 1110028F18RIK, COPZ2, GJB1, LOC433503, D10BWG1070E, BLOC1S1, CUE3, VTI1A, KLC4, MED24, ABCC11,
NDC1, ALKBH1, INPP5D, PRRX1, ME1, LOC620016, CLK3, GTPBP3, GAS2, HERC2, INTS9, MCPT9, 4930432H08RIK, ILRUN, ZNF451, NSRP1, TULP4, LOC646405, MDFIC, CFAP119, CCPG1, KIFBP, ACYP2, CDHR2, OS02G0803400,
EIPR1, RPS7, 1810013L24RIK, GRN, AW011738, TNN, ALDH1B1, PMPCA, PART1, ZFP606, GABRR1, SV2B, HTR7P1, SYPL1, GRHPR, JAK3, APC, HNRNPU, ZFP592, DENND2D, COMP, DTD1, BC021381, SH3KBP1, TMOD3,
DCAF8, PIGG, RNF19A, LMTK1, CG8838, PGAP1, FBXO4, FCGR3B, ATP6AP2, LOC732037, ZNF319, RAI1, IRF2BP2, NR6A1, MRFAP1, 4930551I23RIK, FOXC2, LOC26010, STAG1, PCNT, TMSB4X, SLC26A10P, CALM1, SAXO6, CDYL2,
RALGPS2, MED20, SCML2, ARL6IP4, INTS10, IL1RAP, DHRS13, NOS1, SSR1, CACFD1, PPM1L, APH1C, HEXIM1, MTPAP, APEX1, P3H4, ENTPD2, HPCAL1, PCSK2, CCP84AB, ZRANB2, SHARPIN, BCHE, DDX49, TMEM86A,
CYP2C54, SMN1, LP_0689, RXRB, KERA, EBF1, KCTD14, GFUS, RH4, HS3ST5, ADCY4, ACP1, CXCR3, SLC2A9, YDID, OS08G0483200, UBE3A, SDR9C7, RALB, STX3, AARSD1, FGD5, PMP22, BNIP1, ZFYVE26,
ABCB1B, PREB, WDR90, ANKRD50, 4921511H13RIK, LMO7, TMEM184C, OLFR1446, ARL3, B430209F14RIK, ZIC2, SART1, SCD, KLHL5, 6330500D04RIK, LIMK1, AA673488, VMN1R4, YTHDF3, REST, CG11166, CCAR1, SFXN3, FABP3, DCS2,
4930444A02RIK, CEP170B, ARHGEF1, ZDHHC15, NR2F2, MUC17, CD93, 9530003J23RIK, ATG4, ITGB1, TIPE2, WFDC6A, TMEM50A, OS06G0647900, CAMSAP1, ST6GALNAC5, DNAAF1, PTAFR, VOA1, BCL2, OS01G0763700, NAIPP2, CASR, ING1, CNMD,
ACTL6A, LYPLA1, SLITRK2, ITPKB, SYNE2, MFAP4, C3AR1, PTS, GFM1, CA13, GMFG, SOD3, L2HGDH, H4C9, LY6K, CG30281, 4930546C10RIK, GSDMD, YBDH, SLC22A13, CNN3, NAIP5, TNNI1, CMPK1, SRA1

Study: GSE12459
